CPC003 VCAP 6H-enrofloxacin-10.0
Homo sapiens, Enrichr library LINCS L1000 Chem Pert

Set type: genes differentially expressed after treatment with a drug or compound
Resource: https://clue.io/

Up-regulated or higher (22):
- BAIAP2 (BAR/IMD domain containing adaptor protein 2)
- CEP104 (centrosomal protein 104)
- COCH (cochlin)
- CUL9 (cullin 9)
- DICER1 (dicer 1, ribonuclease III)
- DKFZP434A062 (uncharacterized LOC26102)
- DTX2 (deltex E3 ubiquitin ligase 2)
- HACL2 (2-hydroxyacyl-CoA lyase 2)
- HTR5A (5-hydroxytryptamine receptor 5A)
- INO80B (INO80 complex subunit B)
- IPO7 (importin 7)
- MEAK7 (MTOR associated protein MEAK7)
- NPDC1 (neural proliferation, differentiation and control 1)
- NRXN2 (neurexin 2)
- OSBPL7 (oxysterol binding protein like 7)
- PAN2 (poly(A) specific ribonuclease subunit PAN2)
- PARM1 (prostate androgen-regulated mucin-like protein 1)
- PPFIBP2 (PPFIB scaffold protein 2)
- PPIA (peptidylprolyl isomerase A)
- PRPF18 (pre-mRNA processing factor 18)
- ZNF783 (zinc finger protein 783)
- ZNHIT2 (zinc finger HIT-type containing 2)

Down-regulated or lower (12):
- HLTF (helicase like transcription factor)
- DPT (dermatopontin)
- AAK1 (AP2 associated kinase 1)
- YJU2 (YJU2 splicing factor homolog)
- CCDC33 (coiled-coil domain containing 33)
- SLC25A16 (solute carrier family 25 member 16)
- BMP2K (BMP2 inducible kinase)
- DPY19L2P2 (DPY19L2 pseudogene 2)
- ALDH6A1 (aldehyde dehydrogenase 6 family member A1)
- HLF (HLF transcription factor, PAR bZIP family member)
- LINC00472 (long independently transcribed non-coding RNA 472)
- PLEKHJ1 (pleckstrin homology domain containing J1)
